Naringin
Homo sapiens, Enrichr library LINCS L1000 Chem Pert Consensus Sigs

Set type: genes differentially expressed after treatment with a drug or compound
Resource: https://maayanlab.cloud/sigcom-lincs/#/Download

Up-regulated or higher (244):
ABCC4, ACKR3, ACTG2, ADCY7, ADD3, AHR, AK1, ALDH1A3, ALDH3B2, ALOX5AP, AMPD3, ANO1, AOC1, APOD, AQP1, AQP3, AREG, ARG1, ATP1A1, AXL, B3GNT2, BAG2, BCAM, BCAT1, BIRC3,
BST2, C1S, C7, CALML3, CANT1, CASP2, CAVIN1, CCL19, CCN5, CCNB2, CDC42SE1, CDH11, CEACAM6, CKM, CLEC2B, CLTB, COL14A1, COL5A1, COL6A2, COLEC11, CRISP3, CSRP2, CST7, CSTA, CTSZ,
CXCL14, CYCS, DDX60, DEFB1, DES, DLC1, DLK1, DMD, DPT, DPYSL2, DPYSL3, EDNRA, ELN, F3, FABP5, FADD, FASTKD5, FBXO11, FCGBP, FERMT2, FEZ1, FGFBP1, FGFR3, FHOD3, FNBP1,
FOLR1, FST, FSTL1, FXYD1, GAL, GALNT6, GAS1, GAS6, GGH, GLS, GLTP, GPX3, HERC5, HERC6, HOPX, HSDL2, HSPB8, IFI16, IFI27, IFI44, IFI44L, IFI6, IFIT1, IFIT3, IFITM1,
IFITM2, IFRD2, IGF2BP3, IGFBP6, IGLL1, IL18, IL1A, IL1RN, IL6R, IRF7, ISG15, ISL1, ITM2A, JCHAIN, JMJD6, JRKL, KCTD12, KLHL41, KLK11, KRT1, KRT13, KRT14, KRT5, KRT6A, LAMA2,
LAMP3, LAMP5, LAPTM4B, LCN2, LGALS3BP, LIMA1, LMNB1, LY6D, MAOB, MATN2, MB, MEIS1, MFAP2, MFAP4, MFHAS1, MGLL, MN1, MOAP1, MSRB2, MTR, MX1, MX2, MXRA7, MYH3, MYL1,
MYL9, NFATC3, NIP7, NMU, NR2F1, NUSAP1, OAS1, OAS2, OAS3, OASL, OGFOD1, OGN, P3H2, PCOLCE2, PDGFD, PDGFRL, PDZD2, PEG10, PFKM, PGAM1, PI3, PKP2, PLEKHA5, PLTP, PLXNA1,
PODXL, POGLUT2, PRKCQ, PRODH, PRPF4, PRR5L, PSMD5, PTGER4, PTHLH, PTTG1IP, PVALB, QPRT, RBP1, RBPMS, RFTN1, RGL1, RGS5, RHOBTB3, RNASE1, RSAD2, RTN2, RYR1, S100A2, S100A7, SAMD9,
SAR1A, SCGB2A1, SELENOP, SELL, SERPINB3, SERPINF1, SESN1, SHCBP1, SIK1, SLC7A5, SMYD3, SORL1, SPAG5, SPARCL1, SPATA20, SPINK2, SPINK5, SPRED2, SPRR1A, SPRR1B, SPRR2B, SPRR3, SPRY1, SRPX, SYNE1,
TAGLN, TCN1, TENT5A, TNNC1, TNNC2, TNNI1, TNNT1, TOX, TPSB2, TSPAN8, TUBB2A, TUBB2B, UBR7, VCL, XAF1, ZBTB16, ZC3HAV1, ZNF652, ZW10

Down-regulated or lower (246):
HSPA1A, TRPS1, CHI3L2, RGS2, MTMR11, MYO5C, SATB2, AZGP1, PARP2, ANG, CHMP4A, P4HB, ZFP36L2, ORM1, SERPINA1, IRS2, GSTT1, TCF7L2, TIAL1, PDZRN3, SERPINA3, LARGE1, RPS4Y1, INHBB, ZNF365,
RBP4, STIMATE, LXN, GPX1, STX1A, ORC4, ELOVL1, ACAA2, GANAB, AQP9, KRT7, COL11A1, CES1, NRN1, PTPN18, PLPPR1, TNFRSF11B, TACSTD2, F5, TLR4, TRIM2, CIDEC, LRP4, SAT1, FLNB,
BLNK, THAP10, PAN2, PDE8B, FCGR3B, ZNF83, MBD2, TEX10, RRBP1, OSBPL10, TM4SF1, CACNA1D, SLC24A3, PHLDA2, EPS8, CHST2, CCR2, NMD3, CLDN3, ARPP19, TXNDC9, ZDHHC6, GLRX, RAB4A, PIEZO1,
SORBS2, WDR7, MFSD1, CYP1B1, CAMTA1, CDKN1A, BTG1, MFGE8, CAST, CRIP2, ELANE, ADCY1, ASNS, ANXA2, HNMT, HMGA1, DNAJB9, CLDN7, ACSL1, ATP2B1, EGR3, COX7A1, PTX3, THBS2, TNFRSF12A,
EFNB3, FGA, SMAD2, CXADR, PLXNA3, HEBP2, PLAAT1, PLAAT3, RARRES1, GC, MCOLN1, PLCB1, IGFBP2, UGP2, EFNA1, GABRP, SLC39A6, ASS1, NEBL, USP3, SHTN1, ELF5, USP7, LDOC1, PGD,
NCAM1, SMAD6, DDIT4, FGG, PDK4, CLMN, TMEM100, PSAP, CSF3R, RASAL1, LTF, VAMP5, G6PD, RNF167, TGM2, GABRE, BEX1, FMR1, PITPNC1, NPY1R, PYGB, FN1, ADM, SLC5A6, THEM6,
VEGFA, CUTA, PRR15L, CHAC1, SCD5, FASN, RPL10, HAPLN1, DDIT3, MAMLD1, OLIG2, ANPEP, GNAS, MAPKAPK2, CD55, DAD1, LMO3, KRT18, ALOX5, CEMIP, GPRC5B, SCUBE2, RNH1, ATP9A, CHI3L1,
EPCAM, CD151, FGF13, VCAN, STC2, LETMD1, RND3, NSDHL, CLDN4, QPCT, PDIA6, TM4SF4, CCL18, MYRF, PDCD4, NRGN, TMEM158, FKBP11, TPD52, VDAC1, CCNB1IP1, TPD52L1, CCNL1, KCNN4, SPOCK1,
SMYD2, MARCO, SRGN, ZNF586, LUM, RDH5, SLC33A1, FGFR2, HPCAL1, FDFT1, PLIN2, MICAL2, RPRD1A, ME1, SCD, CORO1C, EIF3H, MNDA, REG1A, CCL4, KCMF1, DSTN, TKT, SOX9, CYBB,
MMP11, FGB, MRPS16, RTN1, HERPUD1, POSTN, GRIA2, HSPA6, MPP1, TFF1, SND1, ALDH1A1, SECTM1, RAD23B, PON2, BHLHE41, HEY2, TGFBI, NUP85, CALB2, INHBA
